A549 AURORA A INHIBITOR I 100NM 72H
Homo sapiens, Enrichr library Sciplex Drug Perturbation Signatures 2025

Set type: genes differentially expressed after treatment with a drug or compound
Resource: https://jaspar.elixir.no/

Up-regulated or higher (498):
AARS1, ABI2, ACBD3, ACSL3, ACYP2, ADAM10, ADPGK, AGR2, AKAP12, AKT3, ALCAM, ALDH1A1, AMBRA1, ANK3, ANKMY2, ANKRD26, ANKRD44, ANXA2, ANXA7, AP2B1, APBB2, APP, ARAP1, ARF4, ARFGEF3,
ARHGAP12, ARHGAP29, ARHGAP32, ARHGAP5, ARHGAP9, ARHGEF28, ARIH1, ARRDC2, ATG13, ATL3, ATM, ATRX, ATXN7, AVPI1, AXL, B4GALT1, BAIAP2L1, BAZ2B, BCAS1, BCAS3, BCL2L1, BICC1, BKGD, BMPR1B, BSG,
BTAF1, BTG1, BTRC, C5, CACNA1D, CADM1, CALU, CAMK1D, CAMK2N1, CAMKMT, CAMSAP2, CAPZA1, CASK, CATSPERB, CCDC57, CCDC91, CDC42BPA, CDK13, CEACAM6, CEMIP, CERT1, CFAP44, CHD9, CHGB, CIAO1,
CLIP4, CLMN, CLYBL, CNTN1, CNTNAP3, CNTNAP3B, COL5A2, COLGALT1, CP, CPPED1, CREB3L2, CRIM1, CSGALNACT1, CSNK1A1, CSNK1D, CSTPP1, CUX1, CXADR, CYP24A1, DCAF5, DCAKD, DDX46, DENND1B, DENND5B, DGKD,
DIP2C, DKK1, DLG1, DMTF1, DNAJA1, DNAJB12, DPY19L1, DSTN, DUSP16, DUSP4, DUSP5, DYM, EBF1, ECPAS, EGFR, EGLN1, EGR1, EHBP1, EIF4B, ELF3, ENSA, ENTPD5, EP400, EPB41L4A, EPHA2,
EPS8, ERBB2, ERBIN, ETF1, ETNK1, EVA1C, EXOC6, EXOC6B, EZR, FAM107B, FAM135A, FAM168B, FAM177A1, FBXL2, FBXL20, FBXO11, FBXW7, FER, FGA, FGB, FGG, FILIP1, FKBP15, FLNB, FMNL2,
FN1, FOCAD, FOSL1, FOSL2, FOXN2, FOXP1, FSTL4, FUBP1, GABRB3, GBE1, GCNT3, GDA, GEN1, GGA2, GIGYF2, GLI2, GNB5, GNE, GNG12, GOLGA4, GOLM2, GOLPH3, GOLPH3L, GPCPD1, GPHN,
GPRC5A, GRID1, GULP1, HAVCR1, HEATR5A, HECW1, HERC2, HERC4, HERPUD1, HIBCH, HM13, HMGCS1, HNRNPL, HOMER2, HPGD, HSPA9, IER3, IFT81, IGF1R, IGF2BP2, IGFBP3, IGFBP4, IKBKB, IL6ST, INPP5B,
INTS2, INVS, IRS2, ITGB1, ITGB5, ITPRID2, JMY, KDM5B, KIAA0232, KIF13A, KIF13B, KIFC3, KLF6, KLHL5, KPNA5, KRCC1, LACTB2, LARGE1, LATS2, LDLR, LDLRAD4, LGR4, LIMCH1, LMCD1, LMNB2,
LOC102724023, LOC112694756, LPGAT1, LPP, LRBA, LRCH1, LRP11, LRRC8A, LTBP1, LTBR, LUZP1, MACROD2, MAFF, MAP2K4, MAP2K5, MAPK6, MAST4, MCU, MDM2, MED13L, MEGF8, MGST2, MIA2, MINDY2, MKLN1,
MLPH, MORC2, MPST, MRTFB, MSH2, MTCL1, MTHFD1L, MUC5AC, MUC5B, MYADM, MYH10, MYLK, MYO15B, MYO1E, MYO9A, NBAS, NBEA, NCKAP1, NCOA2, NCOA7, NDEL1, NDUFS8, NECTIN2, NEDD4, NEDD9,
NFAT5, NFE2L2, NFIA, NKTR, NOLC1, NOSTRIN, NPEPPS, NR1D2, NR4A1, NR4A3, NR5A2, NRG1, NSMCE2, NT5C2, NUP54, OGA, OPHN1, OSBPL3, P2RX4, PAFAH1B1, PAPPA, PATJ, PDE7A, PDE8A, PDIA5,
PDK4, PDXDC1, PDXK, PER2, PFKFB3, PHF21A, PHF3, PHLDB2, PHLPP1, PI4KA, PIBF1, PIK3C2A, PITPNA, PITPNM2, PLAUR, PLEKHM1, PLOD2, PLPP3, PLS1, PLXNB2, PMEPA1, PON2, POTEF, PPCDC, PPIA,
PPP4R3A, PPP6R2, PRKACB, PROCR, PSD3, PTBP2, PTBP3, PTGS2, PTPN3, PTPN4, PTPRK, PTPRM, PYGL, QRICH1, RAB18, RAB2A, RAB6A, RABAC1, RABGAP1L, RALGAPA1, RALGPS2, RANBP10, RAP1B, RASA2, RASAL2,
RBKS, RBM23, RBM39, RBMS2, REEP3, RER1, RERE, RFX7, RHOQ, RHPN2, RIOK3, RIPK2, RNF145, RNF19A, ROCK2, RPL13A, RPL35, RPL4, RPS16, RPS18, RPS7, RRBP1, SANBR, SARAF, SBF2,
SCARB1, SCFD1, SCN8A, SCRN1, SDCCAG8, SEC31A, SEC63, SEL1L, SERINC5, SERPINE1, SFMBT2, SFTPA2, SH3PXD2A, SIAH2, SIRT1, SKIL, SLC23A1, SLC25A37, SLC2A13, SLC35A3, SLC35D2, SLC38A1, SLC38A2, SLC39A14, SLC7A1,
SLC7A11, SMAD2, SMIM14, SMOC1, SMURF2, SNX6, SPATA6L, SPPL3, SREBF2, SRGAP1, SRPK1, SRSF11, SSBP3, STK39, STX5, SYAP1, SYNE1, SYNE2, SYT17, TANC2, TAOK3, TBC1D8, TBL1XR1, TBXAS1, TCF25,
TCP11L1, TENM3, TFDP2, TFPI, TGFBR2, THSD4, THSD7A, TIMP2, TM4SF1, TM4SF20, TM9SF3, TMEM41B, TMEM65, TMOD3, TMTC2, TNFRSF10B, TNFSF15, TP63, TPM1, TPM3, TPM4, TRAPPC10, TRIP11, TSPAN14, TTC17,
TXNDC11, TYW1B, UBAP1, UBE2G2, UBE2H, UBE2O, UBE3C, UBE3D, UBL3, UBR3, UGGT2, USP12, USP25, USP36, USP40, USP47, USP53, USP9X, UTP6, VPS13C, VPS54, WAPL, WASHC4, WASL, WDR35,
WDR72, WIPI1, WRN, WSB1, WWC2, XIAP, YIPF4, YTHDF3, YWHAQ, YWHAZ, YY1, ZBTB20, ZCCHC7, ZDHHC13, ZDHHC3, ZER1, ZFHX3, ZNF518A, ZNF609, ZNF638, ZSCAN5A, ZSWIM5, ZSWIM6

Down-regulated or lower (498):
GSK3B, SAMD4B, CAPRIN1, FANCI, SPATS2, RPLP1, RBFOX3, ACACA, BAZ1B, KANK2, TFCP2, ZNF562, GRIN2B, KANK1, SEC11A, B4GALT5, PLEC, YWHAG, GNPDA1, GCNT2, POLA1, MARK3, ITGA2, RPS14, NUDC,
SGCD, PPP1CA, SH3RF1, ZFR, MAP4, MGAT5, CNOT1, DSCAM, POLR1A, PHC3, DLGAP4, BNC2, CLU, KPNA6, CENPK, CREBBP, AVL9, HNRNPA2B1, ABL1, DLG5, CLASRP, R3HDM1, KRT7, ABTB2, STK10,
WWTR1, IPO11, TRPM7, CKAP5, KYNU, YJU2B, ELP4, MYCBP2, CCDC138, SIN3A, MED13, USP32, EMC3, CDYL, PARPBP, CLTC, CD44, GCLM, GIPC1, PNPT1, CPLX2, ITSN2, MAP1B, RHOC, WNK1,
PTP4A1, LUC7L3, GATAD2B, DNAJC1, KRT8, SLX4IP, PPP3CA, CYP4F3, SET, PRRC2C, KTN1, WDR20, WDR62, CBX5, CELF1, C2CD5, RBM15, RHBDD3, TRIP12, AKR1C1, NCOR2, LDHB, CLIP1, BFAR, ATP2B1,
BRI3BP, PPP6R3, CADM2, MIS18BP1, SETDB1, KIF21A, USP34, CLASP1, YEATS2, SNRPD2, TGIF1, TOP2A, GPC1, SNX1, RAD51B, UBB, G3BP2, ZNF652, SMC4, PUM1, IMMT, ANXA4, MYO19, S100A10, SYNRG,
GALNT11, DESI2, AGO2, RFWD3, ATP8B1, SEPTIN9, ICE2, GRIN2D, MTCL2, PTK2, WIPF2, FANCM, ITCH, EXTL3, HSPD1, SHLD2, DHX32, NFKB1, SIPA1L3, SCD, NUMA1, HCFC1, MSH3, PDSS1, SYT1,
PIKFYVE, CCNI, MPHOSPH9, CDK5RAP2, FOXK2, UBL4A, CALD1, TMTC3, CBFB, LMTK2, FANCA, SNX5, ZC3H13, SUPT16H, KIF11, AKR1B10, EIF4G2, ADAM17, RORA, SAE1, SEPTIN7, MKI67, LIN9, CTSD, KATNBL1,
AP2S1, KCTD1, ANXA1, RHOA, TAF15, RPL23A, SLIT3, LRP10, CENPO, TBCA, ATAD5, RAPGEF1, ADGRG6, LRP8, ABCC1, PRIM2, FGD4, PHF14, PFN1, LIMS1, AGPAT2, SPATA17, GTF2F2, BRIP1, FGFR1,
CANX, TUBB, ACTR10, ZDHHC17, PTPRS, OSBP2, KRT18, ADGRV1, TKT, RSF1, ADGRE5, CEP128, CENPF, FBXO34, LCLAT1, ADCY8, TNS3, ERC1, ASAP2, PRR11, SWAP70, FTL, PPP2R5C, ATXN2, EFNA5,
TTC28, CDC25C, ASPH, GPS2, PCNX2, MAP4K4, HECTD1, GRB10, NQO1, SEM1, PAK4, TBC1D9B, NAA25, CKAP4, NCAPG2, MELK, VDAC2, SKA2, DSPP, SEC22C, MAML3, STX8, KIF4A, DBF4B, TRAF3,
SPTBN1, FTO, TMED3, GPATCH8, TBC1D4, RB1CC1, LRP12, ANKRD11, SHTN1, UGDH, MAGI3, PRKDC, CLN6, DEPDC1B, ELP3, PRKCI, RNF111, SEMA3C, COX8A, LDLRAD3, MPP3, UBE2R2, VMP1, SGPL1, HJURP,
ILKAP, SQSTM1, EIF6, AATF, DDX3X, CAPNS1, ROCK1, XPO1, RBM6, SMYD3, ARHGAP35, FBXO28, TUBA1B, NPM1, EIF5AL1, DIAPH1, ALDH3A1, NF1, TRIM33, PDZD8, AKR1C2, HMMR, PRC1, SETD2, TAF3,
MAP7, PPRC1, NSD3, GLIS3, NAP1L1, FAF1, EIF4G1, TBL1X, NUCKS1, LRRFIP1, UBR4, RTN3, MTUS1, ACLY, SCN9A, HNRNPR, TBC1D22A, ABCC3, ARHGAP11B, OLA1, PCLO, RAB10, ATRN, UCK2, NUP205,
DHX30, ABCC2, GTPBP4, ARL15, DHX34, IGF2BP1, KLHL20, ABL2, AKR1C3, DNMBP, FUBP3, VPS53, TMEM120B, RCOR1, PLA2G4A, SMG7, CEP350, TTC7A, SNRPA, ZNF566, CHD8, EIF2S3, RNPS1, RTN4, ANKLE2,
FRAS1, TOP6BL, MUSK, DMXL1, FGD6, KRT19, ASPM, LARS2, MSRA, TACC2, PCDHB16, S100A6, SRRM2, MYO10, PSMD1, SON, XRCC5, FKBP5, FADS2, NDC1, ANKRD17, GSTP1, PDE4D, TPX2, YAP1,
STIL, MRPL13, MLLT3, PRPF40A, PRKAR2A, SAMD8, PDIA4, FNBP4, ASAP1, UBE2Z, GPX2, NMRAL1, NR2C1, BRCA1, PROC, PIGL, AFF1, NCAPD2, EIF2AK2, KCNK5, NUP107, GDI2, PRRC2B, UBC, KRT81,
LPCAT3, TAX1BP1, TBC1D5, METAP2, HNRNPU, LARP1, P4HB, NRIP1, ENO1, SMAD6, SFXN5, EEF1D, QKI, CNOT10, DCTN2, GTF3C1, SSH2, ATP1B3, RARB, P3H4, MINK1, SPIDR, NUFIP2, AHNAK2, ECE1,
GTF2I, EXOC4, SETD5, CCND1, NCOA1, MTIF2, RSPO3, CST1, NIPSNAP1, CENPP, STK24, DYRK1A, TCF7L2, RNF213, RPL12, KIF18B, KIF3C, NRCAM, LASP1, VTI1A, ATP6V0E1, MIGA1, NCOR1, CDC42SE2, PDE10A,
SCAF1, ATP2A2, FTH1, ZMYND8, JMJD1C, SMAD3, ACTN4, DNAJC5, MGST1, SRSF4, PRDX1, KLHL18, WWOX, AKAP9, CPT1A, HSF1, SIK3, HADHA, CEP152, RNF43, DST, CRK, GAPDH, MACF1, BUB1,
ROBO1, ARL8B, YWHAB, TEAD1, KSR1, SUZ12, ERN1, EPC2, PKM, SRRM1, ABTB3, RPS2, PIR, SENP6, PHAX, CARNMT1, S100A4, TPI1, COBLL1, TRMT61B, TSEN2, CMIP, PPP4R1
